Gene list: SA-1459454
Species: Homo sapiens
Database: Enrichr library LINCS L1000 Chem Pert Consensus Sigs
Set type: genes differentially expressed after treatment with a drug or compound
Resource: https://maayanlab.cloud/sigcom-lincs/#/Download

Up-regulated or higher (248):
GLUL, PAX6, MAN2A1, COL1A1, CELSR1, P2RX4, COL6A3, OXA1L, CRABP2, HSPB8, SPINK5, CD69, LMNB1, EVI2A, CAV1, DAB2, FSTL1, ADM, MAP2K6, PLIN1, IL1R2, ASRGL1, SIRT3, EFR3A, CNN3,
NEK7, PDZK1IP1, IMPA2, CHI3L1, TUBB6, GAL, SFTPC, EIF4G1, SLC16A6, TRIP6, NNT, ALDH3A2, TLR4, GFAP, F3, DUSP10, RBP1, ALDH2, MEX3D, RAB13, KCNJ2, PCLAF, SELENOP, SLC11A2, HEY1,
CAMK2N1, ALOX5AP, NUAK1, CTSZ, UBL3, CKB, IRF8, CANT1, CHI3L2, FCGBP, CSTB, PINK1, SLC16A1, CUEDC1, GPR37, SERPINB2, HPGDS, PLAC8, IFITM3, ELL2, MEIS1, TNC, DLG1, DCK, CCT5,
PTPN7, PEA15, CXCL1, HOPX, GALNT12, TFF1, LAMP3, COG2, TMT1A, RNASE6, MGLL, NHERF1, GNAS, CDC42BPB, TNFSF10, LGALS8, PLIN2, FOSL1, CLTC, TSPAN6, TNIP1, NR3C1, RESF1, ALDH3A1, APOC2,
ZIC1, SPARCL1, GPX1, PPARG, BTK, SLA, MTUS1, HCLS1, SMURF2, FASN, SFTPA2, MET, BIN2, KRT18, PGC, GRAMD2B, RGS1, MCF2L, RAB27A, C3, SOD2, VOPP1, SDC2, LPXN, CX3CR1,
PCOLCE2, PLPP3, CD84, ARMC8, COLEC12, PCSK6, TGM2, IRAK1, S100A10, CGA, DHRS9, SH3GL3, S100A2, TMEM126B, ZBTB38, ITPK1, APOBEC3B, CLEC2B, CORO1C, CLIC3, ITPKB, CD53, ADIPOQ, SFTPD, KDM7A,
OXTR, SRC, MSX1, IL32, MAP4K4, S100A14, ERGIC2, PODXL, FABP5, PRSS23, DNPH1, DLGAP4, TRIM37, DUSP5, LOX, SPEN, MREG, ARID1A, MUC5B, ST18, ITGB4, IARS2, PGAM1, SFTPB, RASGRP1,
AKAP1, SLC1A2, SCGN, CA12, LMO4, YWHAH, CLUH, AQP4, KLK6, TBC1D16, CCR1, RHOB, SLC4A4, SLC1A3, RGCC, PIGR, EPN2, FABP4, SLC2A10, LY96, PEG10, NLRP2, IGFBP5, RERE, IFRD2,
FAM107A, HP, CDK14, RHOBTB3, A2M, RHOH, SLCO4A1, PSG5, SAMSN1, LIMA1, BEX1, SEC14L1, EMP1, HMGCS1, ABLIM1, ITGAE, MAP7, GATM, CHST2, HPCAL1, EMX2, P2RX5, AGT, FOLR1, TGM3,
OPHN1, SOX9, IL6R, RGS16, MVP, NDFIP1, GOLT1B, CD34, IL6, EDEM3, PAX8, BBOX1, GRB2, FZD4, TFF3, MOXD1, IGFBP4, LTF, ETV1, CA9, HNMT, ADORA1, FNDC3B

Down-regulated or lower (248):
ADGRG2 ADGRG6 ADIRF ADO AEBP1 AGTR1 ALDOB ALOX5 ANKS1A AOX1 APOD AREG ARPP19 ASPN ATF5 ATP6V0B AZU1 BICC1 BIRC3 C7 C9 CAMP CCN3 CCNA1 CD9
CDC42EP3 CDH19 CDK4 CDKN1C CEACAM5 CEACAM6 CFD CFH CLC CLCC1 CLDN1 CLGN CLMN COCH COL10A1 COL11A1 COL14A1 COLEC11 COMP COMT CRHBP CRIP2 CRISP3 CRISPLD2 CRP
CSGALNACT1 CSRP1 CTH CTSK CUTA CYBB CYFIP2 CYP1B1 CYP39A1 CYP4B1 DCN DEFA4 DIAPH2 DMD DNAJB1 DNAJB4 DNTT DPEP1 DZIP1 E2F2 EAPP ECM2 EIF3G ELANE ELF5
EPHA3 ERG ETS2 F2RL1 FABP1 FBP1 FCN1 FGF13 FLRT3 G3BP1 GATA2 GATA6 GCH1 GLT8D2 GNA15 GNAI1 GNMT GPD1L GPX2 GRAMD1C GSPT2 GULP1 HBB HEPH HERC6
HLA-DRA HOMER1 HSPA12A HSPA1A ID3 IFT74 IGF2BP3 IGLL1 ISL1 JAM3 KAT6B KIAA0753 KRT20 LAPTM4B LEF1 LGALS3 LGALS4 LGR4 LPIN1 LXN MAMLD1 MAP9 MATN2 MDK MIA
MLF1 MMP12 MMP7 MORC4 MPHOSPH9 MPO MT1H MT1HL1 MT1X MT2A MTHFD2 MX1 NCALD NELL2 NID2 NLGN4X NME3 NPTX2 NPY1R NR3C2 NR4A2 NT5E NUDT4 NUP62CL OGN
OLFM4 OMD OPN3 OSR2 PCDH9 PDE10A PDGFD PDGFRL PDZD8 PDZRN4 PHLDA1 PHLDA2 PIBF1 PID1 PIP4K2C PKD2 PLA2G12A PLAT PLBD1 PLN PNMA8A POLR2I PQBP1 PRELP PRKCA
PRTN3 PSAP PSAT1 PTGDS PTGER2 PUF60 QPCT RARRES1 REG1B RFC5 RNASE2 RNF5 S100A8 S100A9 S100P SAP30 SARAF SATB1 SCML1 SDC4 SELE SERINC5 SERPINA5 SFRP4 SH3TC1
SLC12A2 SLC16A4 SLC19A2 SLC27A2 SLC44A4 SLC75A1 SORL1 SPATA7 SPINK1 SPTSSA SQOR SRD5A1 SSBP2 STAR SUSD5 SYT1 TCEAL2 TCIM TCN1 THBS1 THSD7A TM4SF1 TMEM131L TMEM47 TMX4
TOB1 TOX3 TRAPPC2 TRIM2 TRPC1 TSPAN13 TSPAN4 TSPAN8 TSPYL5 TUBA4A TXNIP UBA7 UGDH UGT2B4 UNC119B USP6NL VAT1 VCAM1 VDAC1 VNN1 VPREB1 WT1 XPNPEP1
